Organism: Homo sapiens
Source: CM4AI KOLF21J CRISPRi Gene Perturbation Atlas, Harmonizome

Up-regulated genes (178):
MYL10, LOC107986837, LY86, IFT52, NPC1L1, FANCE, TENT5A, PCBD2, IRX5, NPAS4, MYH1, MINDY2, AKR1C8, SLC30A2, P2RY6, BEND7, SBSN, DLX3, UGT1A6, GLYAT, PLA2G4D, MED26, ZP2, VTCN1, SCN2B,
MAL, CBFA2T2, PEAR1, TGM1, APOBEC3H, SRSF6, DHTKD1, CCNP, P2RY4, MYBPHL, PITX1, TBC1D10A, TMCO2, NLRP3, N4BP2L1, KLRK1, CES3, GOLGA8K, PCDHAC2, CELA3A, KCTD14, H1-1, SKOR2, NHERF4, LRRC8E,
SMPD3, LMAN1, ZSWIM3, CYP2C19, NUDT18, IL27, FGD2, GSTT2B, ACCSL, IRX4, SQOR, CCL25, CA5A, RGS21, TRPV5, SAG, APOBEC4, TAS2R50, BCL7B, FAM81B, VNN2, ANXA13, CARNS1, SMCO2, CILP,
NUTM2D, TEX38, CYP3A4, PYHIN1, HDAC6, PRSS50, MALSU1, C4orf17, CLEC14A, LGALS7B, C8orf74, NPIPB7, OC90, DBH, TM4SF20, C16orf78, SERPIND1, NUDT19, SND1, PDK4, TMEM212, IL33, IGF2, IGSF21, ENTPD8,
SH2D1A, HLA-E, WNT16, PIK3R6, TRIM55, HCAR1, CTSW, ASB11, RAD17, UBA2, PTPRC, TESPA1, CIMIP7, STMND1, ISL2, FNDC9, STMN4, MGAM2, C2orf66, SIX2, NRN1, CHRNA6, THTPA, NNMT, NANOGNB,
SLC51B, IL1R2, TSPAN3, GNAT3, SLC22A8, MIA, TMEM100, KIF3A, CNTF, CREM, CRB2, HHIPL2, HSD11B1, B3GNT4, OR13C3, CCR8, YY2, IFNAR2, NUMBL, NKX6-1, CD6, ZNF493, LOC124901449, OR51B5, CCNA1,
PTPRH, TRAPPC4, CALU, ICE2, IFITM10, ASIC2, ADGRA1, TIGD7, TBC1D3L, OR8H1, FAM90A11, MAGEA2, RBBP7, MARCKSL1, CPLX3, ENO4, ACRV1, VPREB3, GABRR1, TRIM15, FYB1, MADD, NUTM2B, PTGER2, P2RX6,
PCDHB9, CXorf65, CHI3L2

Silenced gene: EEF2KMT
